Gene list: DTP3_SW 1088
Species: Homo sapiens
Database: Harmonizome dataset Tahoe Therapeutics Tahoe 100M Perturbation Atlas
Description: DTP3 perturbation in SW 1088 cell line (Tahoe Therapeutics)
Set type: drug perturbation
Association: gene-drug perturbation associations by differential expression of gene following drug perturbation
Measurement: gene expression by RNA-seq

Increased expression (100):
COL6A3, CXCL8, CDH13, HYCC1, SOD2, NRXN3, MYH9, ERRFI1, TRIO, IGFBP3, ZC3HAV1, COL5A1, TNIP1, NDRG1, KCNMA1, ATP13A3, FAM20C, STC1, COL7A1, MACF1, TIMP3, FNDC3B, SLC2A1, MYO10, ITGA5,
MSN, VEGFA, GRB10, ZMIZ1, ANXA5, ANKRD11, DNAH11, PLOD2, COPA, AHNAK, EGFR, PGK1, ETS1, CADM1, PLEC, IL6, RABGEF1, KAZN, CALD1, EXT1, TGFBI, TNS3, HOOK2, ZCCHC7, VEGFC,
ITGA2, PDLIM5, NR3C1, TENT2, BHLHE40, COL6A1, SDC4, LRRFIP1, AGAP1, LIMS1, ITPR1, PPP1R15A, HLA-B, SMAD3, ARHGAP24, MAP4K4, MAP4, AMPD3, DHRSX, AUTS2, SPTBN1, FNBP4, APOL2, COL6A2, NFKBIZ,
AKAP12, LUC7L2, SRRM2, SYNJ2, NFAT5, HAPSTR1, EXOC4, SLC25A37, RND3, FAM13A, BAZ2A, ANO6, RAB8B, SHB, PTPRM, VIM, PPFIBP1, WTAP, EEF2, CNOT1, SNX1, GFPT1, KIRREL1, CRIM1, TPM1

Decreased expression (100):
GAPDH, HSPA5, PTMA, HSP90B1, SPARC, SCD, MT2A, TOP2A, COL1A1, PKM, FTL, MYOF, ELL2, NUCKS1, PDIA4, SEPTIN7, CCNI, CANX, AP3B1, FN1, MAP1B, P4HA1, ACTR2, ARL6IP1, PDIA3,
ERO1A, HMGB1, ANLN, MEF2A, TIMP1, COL1A2, FTH1, PDE10A, ARF1, IGFBP7, HDLBP, GOLGA4, ANKRD17, NT5C2, XPO1, ITGB1, TMEM263, ZNF292, TXNIP, NDFIP1, S100A10, EDIL3, ITFG1, RPL11, ERC2,
LOXL2, TPT1, TMEM123, NALF1, IARS1, MT1X, RPS2, PDSS2, NFIX, PAFAH1B1, CXCL3, TPX2, CCDC88A, GNAS, SDK1, CYP1B1, ANXA2, NOP58, CDC25C, AP2B1, RPL34, H3-3B, PPIG, NIPSNAP2, RNF24,
RPS5, CALM2, BSG, MYADM, MALT1, LRPPRC, RPS23, CAV1, RPL32, GALNT2, LOX, LDHA, VPS13B, PHKB, LMAN2, NUP58, ANKRD33B, HNRNPU, WDFY3, LMAN1, SMYD3, CDC27, SUB1, MAML3, SLF1
